Organism: Homo sapiens
Source: CM4AI KOLF21J CRISPRi Gene Perturbation Atlas, Harmonizome

Up-regulated genes (228):
DLK1, ADAT3, C11orf52, CABP5, WFDC10B, TRIM15, HSPB6, ADRB3, DEFB131B, CIDEA, ERN2, SLC52A3, F11, UFSP1, CCNA1, PSD2, BEND4, NBPF11, SULT2A1, IL23A, TMEM38A, SELPLG, TTC6, DRICH1, RFC1,
OSBPL7, GFI1B, ALKAL1, CLEC4D, SCFD1, CFAP119, PLPPR4, NUDT16, GOLGA6B, RIBC2, ANGPTL3, HHIPL2, SFTA2, IFNL4, C17orf113, CLCN1, IQSEC1, C2CD4C, KCNE1, ALDH3A1, CFP, IRAG2, FAM153A, TMPRSS12, CRYBB2,
CLEC5A, CRTAM, CNKSR1, THPO, DOP1A, LHX2, LIPK, RPL35A, CD34, ASCL5, PKDREJ, OR3A2, GOLGA6C, DRC1, EVI2A, BIRC3, ALDH3B2, TRPV3, NR0B1, NEK4, MRC1, KCNV1, SPATA31A1, ENTPD2, FAM240B,
WEE2, LHX5, SFN, TCEA1, PCDHA3, OMD, SPRR2A, KHDC3L, HTR3E, S100A14, IBSP, CTSO, NPIPA9, IRF2BP1, CARD18, SF3B2, PGR, PCDHA7, TNMD, OPRK1, DDX53, TGS1, PPP1R3A, SAMD5, MYOM3,
BPTF, TEKT1, GJB2, GOLGA8M, RGR, KCTD19, SLC44A1, ACSS1, ITGA10, CYBB, C17orf114, ARL5C, ENTHD1, TCP11L2, EYS, PLA2G4B, CSAG1, RNF224, SCNN1G, PDCD1LG2, PADI6, EPHA2, LMAN1L, REN, OLIG1,
PRR15L, CLEC6A, SLC39A13, MEP1A, RHOV, ASTL, CAMK2B, CCNI2, CFAP99, CYP2A6, OSGIN1, FSHR, AWAT1, PZP, PRH2, CFAP276, GDNF, TRIML1, MAGEA12, SBSN, FXYD3, TGM3, LGSN, WNT4, LRRC46,
IL18, SMIM38, RAB3GAP2, MCCD1, AHSG, PRKAR1B, ADRB2, DIAPH2, SPINK1, SLC35G5, BCO1, TPST1, IRF9, KLHL35, MIGA2, TNS3, GSG1, GPR83, KBTBD6, LRCOL1, RIBC1, KATNB1, PEX11G, MEF2A, CARD9,
S100G, THRB, TMA7B, PRSS33, BPIFB1, ADTRP, RHOXF2, CABCOCO1, CPA2, IPO8, ADD2, KHDC4, MARCKS, GPAT3, IRF8, HAMP, SPINK8, FAM151A, IGFBP7, FNDC9, NKX3-1, TXNDC8, GPR61, TMPRSS11F, SLC6A13,
SLC11A1, TBC1D28, LDHC, ME3, ZNF804B, SELENOP, ASCL2, NCALD, GABRA6, ACBD7, H2BC21, FGF9, CLCA4, SLC9A3, SH2D6, IZUMO1, PTPRB, TOP2B, SOX18, ANXA2R, NNMT, TBX20, PDLIM4, MAP3K3, CD19,
RAB7B, COL9A2, IHO1

Silenced gene: CHRNA9
